Organism: Mus musculus
Source: Enrichr library SysMyo Muscle Gene Sets
Set type: genes differentially expressed in disease samples or models against controls
Resource: http://sys-myo.rhcloud.com/

Up-regulated or higher (171):
2010315B03Rik, 6720427I07Rik, AB124611, Abcc9, Adam22, Adprm, Ahr, Aldob, Amer3, Angptl3, Ankrd16, Ano10, Arhgef38, Art5, Atg14, Atp2a2, Atp5f1e, Avpi1, B3galt4, B4galt3, B530045E10Rik, Bnip5, C3ar1, Card19, Cbr1,
Cbr3, Ccn2, Cd163, Cd52, Cd74, Cdk11b, Cebpzos, Cep85, Cers6, Chd6, Cks1b, Clec4a3, Clk1, Clk4, Clrn3, Cmya5, Coq7, Ctsc, Ctsl, Dcaf10, Ddit3, Dpcd, Drc8, Dtx1, Dydc2,
Edn1, Egflam, Eif5a, Elmod2, Epc1, Ephx1, Fcer1g, Fcf1, Fcgr3, Fcrl2, Fgf2, Fhod3, Fitm1, Gaa, Galnt15, Glis2, Gm11716, Gm15489, Gm43667, Gm8546, H2az2, Hck, Hdac10, Hic1, Hpgd,
Htatip2, Ift81, Il15, Il36rn, Inmt, Irgm2, Itgb2, Iws1, Kbtbd2, Kcng2, Kcnj13, Kiz, Lad1, Lamtor2, Leo1, Lpar6, Lypd8l, Mageh1, Map3k8, Mdfic, Med31, Mif4gd, Mphosph6, Mrpl14, Myh11,
Nckap1l, Npc2, Nrgn, Oard1, Opn4, Pabpc2, Pde2a, Peds1, Pfdn5, Plk2, Polr2f, Polr2j, Polr3gl, Prkag1, Prune1, Psmb6, Psmc5, Rad51c, Rbak, Rbbp5, Pan2, Rdm1, Rela, Rex1bd, Rfwd3,
Rgs10, Rhd, Rnf103, Rpl26, Rpn2, Rps14, Rrad, Rrp15, Rsad2, Sdf2, Sf3b5, Slc41a3, Slco3a1, Smdt1, Snapc1, Xdh, Speer3, Spta1, Srsf10, Syde2, Taar1, Tatdn3, Tbc1d10c, Tcap, Tgif1,
Tmco6, Tmed3, Tmem176b, Tmem177, Tmem216, Tmem41b, Tmigd3, Tor4a, Ttc33, Ubc, Uchl1, Uqcr10, Vps26a, Xpa, Yeats4, Ypel3, Zbtb24, Zcchc12, Zdhhc3, Zfp239, Zfyve21

Set: MGS831 Murine age24wk heart high fat diet lira treated v untreated GSE25515
Study: GSE25515
